Set: Throughput Nlrc4-T337S T337S Duodenal GSE109032 1
Species: Mus musculus
Database: Enrichr library RNAseq Automatic GEO Signatures Mouse
Study: GSE109032
Set type: genes differentially expressed between conditions of a GEO RNA-seq study

Up-regulated or higher (250):
Afap1l2, Tacr1, Cxcl16, Ston1, Tm4sf1, Cgnl1, Mustn1, Tagln, Defa17, C1s1, Aldh1a2, Defa26, AY761184, Ifitm1, Habp2, Serping1, Serpinh1, Slc7a4, Derl3, Reg3b, Crispld2, Tspan8, Prmt7, Mzb1, Pls3,
Thbs1, Ogn, Fn1, Tmem132a, Defa43, Lgmn, Npnt, Trarg1, Pdgfra, Ecscr, Zmynd19, Tnfrsf11b, Wfdc1, F3, Col4a5, Gcnt3, Ipo9, Ccl11, Ighv1-12, Nid1, Hfe, Rarres1, Smoc1, Clmp, Col6a5,
Esm1, Srd5a2, Tmem176a, Maged1, Hsph1, Kcns3, Il1rl1, Apex1, Nkain1, Kcne3, Plekhh2, Lgr5, Tfpi, Glp2r, Cyp2a5, Tmem176b, Col4a2, Fgf1, Mthfd1, Ano2, Alpk1, Lama4, Ntf3, Fermt2, B3galt5,
Ighv1-33, Col6a1, Mrc1, Pdlim3, Hbb-bs, Efemp1, Col6a3, Slc14a1, Zmynd15, Spry4, Soat1, Add3, Ang4, Bzw2, Hes1, Igfbp3, Kdr, Adgrf5, Txndc5, Fabp4, Rnf145, Igfbp7, Myh11, Fbln5, Qsox2,
Ednrb, Hba-a1, Alg8, Des, Igkv17-121, Nkx2-3, Defa41, Psd3, Ciart, 2810459M11Rik, Ddx21, Cav1, Hs3st1, Cped1, Ptgs2, Nolc1, Stc1, Defa3, Defa24, Fkbp11, Dock1, Gm7463, Nrg1, Cpxm2, Vstm4,
Acta2, Map3k20, Septin4, Bmp5, Sparcl1, Rgcc, Plvap, Tnfrsf19, Smoc2, Rhoj, Ccnd2, Itln1, Plce1, Col3a1, Ighv1-55, Col18a1, Gm15446, Defa38, Sox4, Defa21, Tnc, Rarres2, Nop56, Dctd, Duoxa2,
Ms4a4d, Igkv6-15, Ly6c1, Akr1b1, Pramel58, Actg2, Clec4a2, Ptch1, Pfkm, Col6a4, Pla2g4a, Gas6, Clca3b, Nup85, Sycn, Col5a1, Mxra8, Islr, Lamb1, Hhip, Defa30, Gja1, Nos2, Pcdh7, Abca1,
Col6a2, Gucy1b1, Grwd1, Igkv9-120, Defa23, Srpx2, C6, Atic, Abcc5, Mmp10, Cfh, Timp3, Lamc1, Kcnq1, Dysf, Pla2g2a, Sfrp1, Map2k6, Frzb, Pamr1, Mpdz, Mmp2, Gkn3, Pappa, Abca8a,
Rgs5, Fhl1, Dmp1, Rassf4, Igkv6-14, Cdca7, Acer2, Iqgap3, Itga8, Krabd3, Kcnn4, Dap, Slc1a3, Spon1, Robo4, Phlda3, Sparc, Slitrk6, Fpgs, Plscr2, Gpam, Plau, Pold2, Tcf21, G0s2,
Ackr3, Afm, Myl9, Aldh1a3, Adgre5, Nrtn, Mmp7, Ifitm2, Slc12a2, Defa37, Defa29, Hba-a2, Sema5a, Nrp1, Defa34, Vit, Dcn, Dkk3, Bgn, Igkv8-27, Esam, Nrn1, Mptx2, Osmr, Clps

Down-regulated or lower (250):
2200002J24Rik, Acer1, Acot12, Acyp2, Adora2b, Ankra2, Apol10a, Apol7a, Asb13, Atp4a, B2m, BC016579, BC030870, Bcl2, Bglap3, Bnip3l, Btg2, Btnl7-ps, C8g, Ca8, Camk2b, Casp3, Casp6, Ccdc25, Ccdc39,
Ccdc68, Ccdc90b, Ccl5, Cd160, Cd200r2, Cd200r4, Cd3g, Cd59a, Cd7, Cd74, Cd96, Cdk5rap1, Ceacam2, Celf5, Cenpl, Cfap74, Ciita, Cmbl, Cmc4, Cnbd2, Cnpy1, Cpq, Csta2, Cyp2b10, Dapp1,
Dcst1, Ddc, Ddhd2, Dnase1, Dock11, Dynlt1b, Dynlt1c, Eif1a, Erdr1x, F830016B08Rik, Fam114a1, Fam199x, Fam3c, Fer, Fer1l4, Frmd5, G6pc1, Gadd45g, Gbp6, Gbp7, Gbp8, Gclm, Gcnt1, Gde1, Gin1,
Glrb, Glrx, Gm12185, Gm12250, Gm13199, Gm13857, Gm15807, Gm5431, Gpr160, Gramd2b, Gzma, Gzmb, H2-Aa, H2-Ab1, H2-D1, H2-DMa, H2-DMb1, H2-Eb1, H2-K1, H2-Q10, H2-Q4, H2-Q5, H2-Q6, H2-Q7, H2-T10,
H2-T23, H2-T27, Hcn3, Hes2, Hsd17b11, Hspa12a, Hycc1, Ido1, Ifi44, Ifi47, Igkv1-88, Igtp, Il13ra1, Il15, Il18bp, Il7, Inpp1, Inpp4a, Insig1, Insl6, Irf1, Irgm1, Irgm2, Itpr1, Jdp2,
Klra5, Klrb1c, L2hgdh, Lpar3, Lypd6, Mafb, Mcm9, Me3, Mid2, Midn, Mier1, Miga1, Mob1b, Morn2, mt-Nd2, mt-Nd3, mt-Nd4l, Mtcp1, Mtfr1, Myzap, Nfic, Nkg7, Nlrc5, Nt5e, Nudt4,
Nudt5, Oas1e, Or2v1, Pafah1b1, Panx1, Paqr9, Parp9, Pck1, Pdcd10, Perm1, Pgrmc2, Pigg, Pin4, Plaat3, Plekhn1, Plgrkt, Pmvk, Pnp2, Pnpla7, Poln, Ppa1, Ppm1k, Ppm1n, Ppp2r2d, Psmb8,
Psmb9, Rab3gap1, Rab9, Rasgrf1, Recql5, Reps2, Rmdn3, Rnf115, Rnf167, RP24-560O24.2, Rpl23a-ps3, Rpl9-ps6, Rsrp1, Rtn4rl2, Rwdd2b, Rybp, Samd8, Samhd1, Sar1b, Scamp1, Sec14l2, Sectm1a, Slc25a43, Slc27a4, Slc38a6,
Slc6a20a, Slc6a20b, Slc9a2, Slco5a1, Snapc5, Sp100, Sp140, Stat1, Stk17b, Strc, Styxl1, Susd6, Syt16, Sytl3, Tap1, Tap2, Tapbpl, Thnsl2, Tiparp, Tlcd2, Tmcc3, Tmem170, Tmem170b, Tmem181b-ps, Tmem243,
Tmem278, Tmem33, Tmsb10, Tnfrsf23, Tnfsf10, Tnfsf13b, Tob2, Tpm2, Trbv13-3, Tsku, Tstd3, Tubb2a, Tulp4, Ubd, Usp16, Usp18, Vkorc1l1, Wdpcp, Yipf4, Yipf5, Yod1, Zbp1, Zfand6, Zfp773, Zfp791
